Organism: Homo sapiens
Source: Enrichr library RNAseq Automatic GEO Signatures Human
Set type: genes differentially expressed between conditions of a GEO RNA-seq study

Up-regulated or higher (250):
TICAM1, ACOT8, NPIPB6, NAGLU, AL513412.1, DNPEP, NDUFB4, ARMC10P1, VPS18, H2BC6, OXCT2P1, RP11-805L22.2, ACTBP2, KRT6B, TMEM219, KCTD2, CMC4, PARP3, JMJD4, PLEK, RP11-468E2.4, RP5-1021I20.4, KCNJ2, ULK3, RPLP1P11,
LRRC55, TEN1-CDK3, CDC42P6, PHPT1, AC114755.7, RP3-437C15.1, PIGC, FAM78B, RP11-492D6.3, CSNK1A1P1, XXBAC-BCX105D18.9, OST4, CIB2, HSBP1L1, CTD-3138B18.4, CTD-2522E6.4, DPM2, GCOM1, FOXRED2, H1-6, H2AC6, PSME2, ARHGAP44, RPL31P11, AGTRAP,
ICAM4, RPL21P8, SFN, ZFP41, ARF3, ABCG2, LMX1B, CNR2, SLX9, MPZL3, LCN15, EPS8L2, TEPSIN, LDLRAP1, BCORP1, AC019109.1, KCNIP2, FBLN2, RIMS3, TRPV4, ABHD14A, FIZ1, LRFN4, AGBL5, HLA-H,
RNF222, RNF5, KLHDC8B, CIMIP2A, SPRY3, RPSAP46, RENBP, FAM110C, RALGPS1, NDST2, INHA, ZNF75BP, SORL1, ADAT1, TEDC2, RP11-252A24.2, NCAPH2, PMVK, CARMIL2, RP11-388B24.4, PGAM2, COMMD4, ZNF771, PRH1-PRR4, CTD-2313D3.1,
BLOC1S3, RP1-241P17.4, PRDM14, GS1-393G12.13, CDS1, SCAND2P, PGP, FOXP1, DGAT2, INAVA, WDR20, RPL18P13, PHAF1, AL356585.2, PRX, TSHZ3, CUTA, MOV10L1, SEPTIN4, ZXDB, ATRNL1, RPP38, HCN3, RP11-212P7.1, IKBKE,
ST6GALNAC2, TRAPPC5, MRAS, CLSTN3, CDH24, PIN4P1, PPP1R11, SLC25A53, GIPR, TINF2, RHBDL1, GSTT2, RP11-64K7.1, CHMP4A, TMEM208, GATM, FLOT1, CHCHD10, CRAMP1, SCO2, RP11-2H8.4, FAM27E3, RND2, RP11-667M19.9, SDSL,
NR2F6, RPL29P11, CFHR1, DENND4B, YIF1B, PPP1R26, MCTS2, ERG28, PARP16, RP11-119F19.4, PITPNM3, PGBD5, AL356585.1, H3C6, CYTH3, RP11-804H8.5, UPK3B, RP11-33O4.2, AC069368.3, FNDC4, EEF1A1P12, C6orf52, SPATA2L, EEF1A1P11, SERF1A,
TRBC2, ELL3, FRG2, RP4-740C4.5, HIVEP2, PSMA6P1, ULK4P1, TNFRSF8, MS4A10, PHB1P12, PTCH2, RP11-325O24.5, GRK6, HID1, ARRDC1, AFF2, OR14A2, FZD2, LIMD2, SETD4, CYP4F3, RP11-241J12.3, STARD3, TTLL4, NEUROD1,
TBC1D27P, KIAA2013, CXCL14, ANXA3, ATRAID, OXA1L, RP11-1134I14.2, ZNF526, SLC15A1, VDAC2P2, ACTL8, RP4-706A16.3, AL023875.1, CLTCL1, EEF2KMT, FAM222B, SLC5A2, CDH12P2, SHISAL2A, RP11-253E3.1, RAPGEF1, ATP2A3, TTLL1, MED11, OR2B2,
EMC9, GHRL, RHPN1, B3GALT4, FAM185BP, CH17-264B6.3, ZNF671, SDHAP2, RP11-927P21.5, PLLP, VDAC1P10, NUDT1, BCS1L, HLA-DPA1, AC093616.4, IPO13, METTL22, BASP1, PMS2P6, RP4-583P15.15, G6PC3, RMDN3, MUS81, CARHSP1, CD6

Down-regulated or lower (250):
DNAH5 AL135787.1 EXD3 NDUFAF7 RP11-452D2.2 ASB11 C22orf42 TNNT2 CTC-303L1.1 CWC22 GPR173 METTL8 ETAA1 CYP1B1 DRAXIN RSPH10B RP11-101O6.2 VPS26A NKRF OR10A5 USP14 LUC7L2 CDC42BPA TSNARE1 GPR19
C5orf58 PPT2 RP11-745O10.4 CHRDL1 CDH15 ST13P11 FST KDM4D PDLIM2 DIS3 PCNP CHRNA3 SRGAP2B SUCLA2 SLC18A1 KRAS MORN2 FBXO16 FRG1KP ASMT SLC47A1 RIMS1 JKAMP UBXN4 RP11-543B16.2
IFT54 PTPN21 SHANK2 ANKRD50 TRIM59 RP11-762H8.2 PFN4 RASSF8 SRP72P2 BRCC3 ABCA10 SRRM1P3 RGPD1 ZEB1 P2RY1 UPF3AP3 CA1 GFPT1 LIAT1 RP4-814D15.1 AP000936.1 DMC1 SLC36A4 CCDC83 TMX2-CTNND1
RPL24P8 RP11-99A14.1 YWHAEP1 YAE1 RERG COG6 FAM3C TVP23CP1 HNRNPD RP11-51O6.1 RP11-341D18.6 COL4A3 TMEM74B CTA-351J1.1 REP15 EVI2B ACTR3B KCNN3 RP11-797H7.1 DCAF6 MNS1 SRMP2 DMBT1L1 CEP83 SLC24A2
TM4SF19 ENKUR RPS3AP29 FCSK SENP6 CABP1 RP11-147I3.1 DCAF4L2 ZC2HC1A DIO2 MUC5B EEF1B2P3 ARHGAP12 PKD1P5 SYT16 DPP4 BEX2 ZNF501 FOXF1 PPL GRIK1 MTND1P36 CTD-2116N17.1 AC096949.1 MYOT
CELF4 MCIDAS BSPRY RPL7P11 HMGB3P9 RP11-52B19.10 SIRPB2 OMD SPTY2D1 ADAM20 RGS21 CFAP300 USP44 ZNF625 DNAI3 NIFK TTC38 SRPK2 ADD2 C16orf89 ARRB1 PALM DNAJA4 CSPP1 RP11-631M6.3
TSNAX-DISC1 CTD-3035D6.1 ZNF8-ERVK3-1 RP11-307P22.1 PCDH1 RARRES1 CD38 CH17-264B6.4 CD28 PLA2G10 SGTB PRKY RP11-216N14.7 SERF1B DSG3 KLHL30 RPL29P25 BDKRB1 NPM1P46 AEBP2 EIF2S3B RPL7P52 RPS4XP2 SPAG16 ZC3H13
ZNF25 SPATA33 RP4-614C10.3 NMD3 TMPRSS3 AC126365.1 TSLIG3B PA2G4P4 DDI2 ZPBP2 CRYGS RP11-286N22.8 SNX18P1Y AP000347.4 GDPD1 CH17-260O16.1 BCL2L14 CTD-2331H12.8 MBLAC2 KLRC4 AL590235.1 YBX1P1 RPUSD2 RPL7P9 GDI2P2
OR13G1 LRRC36 CIBAR1 NSRP1 PDCD6IPP1 TFB1M CTD-2021K4.1 AC124914.3 ACTN2 AC005795.1 BCRP2 TMEM120B RP11-164H5.1 RD3 RP11-345K20.2 CALN1 HHLA2 GTF2H2B CCDC112 DCST1 SIAH1 DYNC2H1 TPM3P6 AC007318.5 BOD1L1
ANK3 SACS TSC22D2 AC136352.3 RNF223 EN2 ARL15 MPEG1 AC127070.1 ANKRD61 CTD-2319I12.10 PDS5B TESPA1 CDKL1 LACC1 ASPN NUCB2 FAM153A ATP2B1 RAPGEF4 PRMT9 FAM133CP TMEM119 RP11-165H4.2 FTLP10

Set: Jq1 Vemurafenib Braf A375 GSE83592 1
Study: GSE83592
